H4C12
Homo sapiens, CM4AI KOLF21J CRISPRi Gene Perturbation Atlas, Harmonizome

Up-regulated genes (249):
ADGB, ADIRF, AGBL4, ALYREF, ANKRD44, AQP5, ARHGAP40, ASB5, ATF4, BCAS1, BCL2A1, BCL2L15, BLNK, BPIFB4, C11orf16, C16orf78, C1orf146, C1QTNF7, C1QTNF9B, C3orf62, CA1, CALR3, CASQ2, CBLIF, CCDC17,
CCNA2, CCR3, CD177, CD22, CD8A, CELA2A, CELA3B, CFAP73, CFB, CLASP2, CLDN18, CLDN22, COL17A1, CPED1, CPHXL, CRY1, CRYGA, CSMD3, CSNK2A3, CST4, CSTPP1, CTXND1, CWH43, CYREN, DAPK1,
DAPP1, DCAF8L2, DDTL, DERPC, DNAAF4, DNAH2, DRD1, DUSP16, DUXB, DYTN, EFNA4, ELFN1, ELOA2, ELP5, ENDOU, ENTPD3, EPB41L4B, EPO, ERFE, ESR2, FBXO39, FCN3, FGF10, FITM1, FMO1,
FUT6, GBP6, GC, GPD1, GPHB5, GPR84, GSTM5, H2BW2, H3C13, HAL, HHATL, HLA-DOB, HNF1A, HPCAL4, HRH4, HSD17B1, HSD3B2, IFITM10, IL12RB1, IL1A, IL21R, IL2RG, IRGM, ISL1, ITGAM,
ITGAX, ITGB7, ITIH2, KAT8, KCNE4, KCNK16, KCNN4, KIAA0513, KIAA1549, KLK11, KLK7, LCN1, LCN10, LCT, LGALS14, LIPA, LOC124906010, LRRC43, LRRC73, MAG, MAX, MB, MCMBP, MCPH1, MGAT4D,
MICU2, MISP3, MMGT1, MPPED1, MRLN, MS4A6E, MSANTD3, MT4, MYC, MYEOV, MYPN, NANOS3, NDUFS2, NEU4, NFIA, NOBOX, NOS1AP, NR5A1, NRN1, NSG2, NTN5, NUMBL, NUSAP1, OASL, OR13A1,
OR1L8, OR2A5, OR51E1, OR6C74, OR6J1, OTOP1, P2RX2, P2RX3, PADI6, PAGE4, PCDHGA9, PCDHGB4, PCDHGC3, PDE5A, PDK4, PEAR1, PF4V1, PIAS2, PKP1, PLD6, POPDC1, PTPRQ, PUS7L, RAD9B, RBBP8NL,
RBM6, RC3H1, RGPD6, RGS8, RGSL1, RHAG, RHBDF1, RPE65, RPEL1, RSPH4A, S100A1, S100G, SACK1F, SCAF11, SERPINA11, SERPINB6, SF3B4, SLC15A5, SLC25A45, SLC26A4, SLC38A8, SLC46A2, SMIM41, SNX29, SOST,
SOX18, SPATA25, SPATA46, SPIN4, SPINK9, SPMIP1, SWI5, SYT15B, TAF9B, TAPBPL, TAS2R19, TBC1D24, TBX1, TBX2, TDO2, TERB1, TEX13C, TEX29, TEX38, TGM4, TGM5, THSD8, TMEM208, TMEM52B, TMEM88,
TNFSF10, TNFSF8, TRIM37, TTC36, TUBB8, UCP1, UPK3B, UTP18, VAV1, VPS36, VXN, WFDC11, WNT10B, XPO6, ZBTB4, ZC3H11D, ZMYM4, ZNF12, ZNF280A, ZNF804A, ZNF831, ZNF84, ZSCAN30, ZWILCH
